Organism: Rattus norvegicus
Source: Enrichr library DrugMatrix
Set type: genes differentially expressed in rat or human cells and tissues after a compound
Resource: https://ntp.niehs.nih.gov/drugmatrix/

Up-regulated or higher (306):
Abcb10, Abcc4, Abcd3, Abhd8, Acaa1b, Acaa2, Acadm, Acp5, Acta2, Adamts1, Adh1c, Ahcy, Ak3, Akr1c14, Akr7a3, Ammecr1l, Ankra2, Ankrd10, Ankrd13c, Anp32e, Anxa1, Anxa5, Apcs, Areg, Arhgap27,
Arl2bp, Arpin, Asic3, Asxl1, Bpgm, Btbd2, C1qbp, C1qc, C5h1orf210, Ca2, Capn15, Cd63, Cdc42, Cdr2, Cebpd, Cept1, Ces1c, Cib1, Clpx, Cops4, Cpt1a, Creld2, Crot, Cryab, Csrp1,
Ctsf, Ctsh, Ctsl, Cubn, Cxcl11, Cxcl16, Cyp4a8, Dapk1, Dcn, Ddi2, Ddit4l, Ddx24, Ddx6, Derl1, Dnaja2, Dnajb9, Dnpep, Dusp2, Entpd4, Epcam, Ephx1, Eps8, Etf1, Ethe1, Ezr,
F3, Faap24, Fads1, Fam98a, Farsb, Fat1, Fgf9, Fgl2, Fkbp11, Folr1, Fth1, Gadd45a, Gars1, Gclm, Gda, Ghdc, Gldc, Glyatl2, Gng13, Golga7, Gpx2, Gpx3, Gsta2, Gstm1, Gstp1,
Hacl1, Hmgn3, Hmox1, Hoga1, Hprt1, Hsd11b2, Hspa5, Hspa8, Ibsp, Immt, Ipo7, Irak2, Itm2c, Itpa, Itprid2, Ivns1abp, Kat2b, Katnbl1, Kcna2, Kcnk1, Kdelr1, Kgd4, Krt7, Lage3, Laptm4b,
Lcn2, Ldha, Ldhal1, Ldhd, Lhpp, LOC103690178, Lrp2, Lrpap1, Lsm10, Manba, Marchf6, Me1, Mgat3, Mgp, Mif, Minpp1, Mmp11, Mpst, Mrps5, Mrps7, Msl2, Myh9, Naxd, Ndufs7, Nfe2l2,
Nherf1, Nomo1, Npm1, Nptxr, Nqo1, Nupr1, Odc1, Orai1, Osgin1, Ostf1, P4hb, Pabir1, Paqr6, Parl, Pax8, Pcbp4, Pck1, Pdia3, Pdia4, Perp, Pgrmc1, Phb2, Phf21a, Pld2, Plpbp,
Plpp3, Pmp22, Pnpla2, Polg2, Pot1, Ppp1cb, Ppp2ca, Ppp3ca, Prkci, Prps1, Prpsap2, Prss8, Psma1, Psma6, Psmd3, Psmd5, Psme1, Psme3ip1, Ptgr1, Ptprj, Pyroxd2, Rab11a, Rack1, Rad23b, Rai14,
RGD1561181, RGD1564906, Rheb, Rhog, Rnf128, Rnf5, Rpl10, Rpl10a, Rpl12, Rpl23, Rpl29, Rpl39, Rps11, Rps15, Rps19, Rps20, Rps3a, Rps6, Rraga, Rrp7a, Rybp, Sars1, Sccpdh, Scd2, Sctr,
Sdcbp, Sdf2l1, Sec11a, Selenbp1, Selenof, Septin4, Serp1, Serpina10, Serpini2, Shmt2, Slc13a2, Slc17a5, Slc22a12, Slc22a7, Slc34a2, Slc38a3, Slc3a1, Slc40a1, Slc49a4, Slc66a2, Slc66a3, Slc7a12, Smim14, Smim7, Snip1,
Snrpel1, Spon2, Spp1, Sptlc1, Srd5a1, Srm, Srsf11, Srxn1, Ssr2, Stt3b, Sub1, Sypl1, Tarbp2, Thada, Tjp1, Tle2, Tln2, Tmbim6, Tmed10, Tmed2, Tmed4, Tmed9, Tmem256, Tmem50b, Tmlhe,
Tnfrsf12a, Tnfsf13, Tns1, Tpm4, Tpt1, Tspan12, Tspan3, Tspan8, Tubb4b, Txnip, Tyrobp, Ube2b, Ubqln1, Ugdh, Ugp2, UGT1A6, Uhrf2, Uqcrc2, Use1, Uso1, Usp2, Vps29, Vps51, Vwf, Wbp2,
Wdr12, Wls, Xylb, Yipf5, Zfand6, Zfyve21

Down-regulated or lower (294):
Aadat, Abhd14b, Abhd17c, Acadl, Acat1, Acsm2, Acy1, Adi1, Adss2, Auh, Agxt2, Aifm1, Akr1a1, Alas2, Aldh6a1, Amfr, Anp32a, Anpep, Apoe, Apoo, Arid2, Arpc1a, Aspa, Atp1b1, Atp5f1a,
Atp5f1c, Atp5f1d, Atp5mc1, Atp5mc2, Atp5mc3, Atp5pb, Atp5po, Atp6v0b, Atp6v0e2, Atp6v1a, Atp6v1c1, Atp6v1h, Bach1, Bckdhb, Bex3, Bkgd, Bmal1, Bola3, Bri3, Bsg, Btf3, Btg2, C13h1orf115, Calb1, Calm3,
Calml4, Casr, Cd74, Cdo1, Cela1, Cfl1, Cisd1, Cisd3, Ckap5, Cln6, Clp1, Cltc, Cmbl, Cndp1, Cnn3, Coa5, Col4a5, Commd8, Comt, Coprs, Cotl1, Cox5a, Cox7b, Crat, Crtap,
Cryz, Cstb, Ctdsp1, Cuta, Cx3cl1, Cxcl12, Cycs, Cyp2e1, Dao, Dcxr, Ddc, Defb1, Dgkg, Dio1, Dpp4, Dpp7, Dpys, Dram2, Dstn, Dus1l, Dusp7, Echs1, Eci3, Eef1b2, Egf,
Ehd1, Eif4g2, Elovl1, Emcn, Enpep, Ephx2, Esd, Etfb, Fahd1, Fahd2a, Fbln5, Fbp1, Fbxw5, Fh, Fmc1, Fmo3, Fos, Fuom, Furin, Fxyd2, G0s2, G6pc1, Gabarap, Gamt, Gatm,
Gbe1, Gc, Gchfr, Gclc, Gfm1, Ggh, Glb1, Glod5, Glul, Gnb1, Grhpr, Grn, Gsr, Gsta3, Gstt3, Gucy1b2, Guk1, Haao, Hao2, Hexa, HIST1H4B, Hmgn1, Hpcal1, Hsbp1, Hspe1,
Htra1, Id2, Igfbp5, Igsf11, Inmt, Ivd, Kank1, Khk, Kiaa1191, Kifc1, Pnp, Kmo, Lactb2, Lamtor1, Ldhb, LOC302085, LOC685548, LOC690109, Mbd3, Mcee, Mcrip2, Mdh2, Mgst1, Mpc1, Mrpl15,
Mrpl16, Mrpl28, Mrpl41, Mrpl42, Mrps25, Mrps35, Msmo1, Msrb1, Ncbp1, Ndrg1, Ndufa3, Ndufa5, Ndufb10, Ndufb5, Ndufb7, Ndufb8, Ndufs2, Ndufv2, Nek7, Nfib, Nit1, Nlgn2, Nme2, Nr1h3, Nrep,
Nudt4, Pacc1, Pah, Park7, Pcca, Pccb, Pcolce, Pecr, Pgam1, Pgk1, Picalm, Pkig, Plbd2, Popdc2, Ppp1ca, Ppp2cb, Prdx2, Prlr, Prodh2, Prph, Prxl2b, Psat1, Psmb3, Psph, Ptgr2,
PTHR1, Pts, Pxmp2, Rab17, Rab29, Rbbp7, Rbm8a, Rbp1, Ren, Retsat, Rida, Rnf10, Rnls, Rpl32, Rps17, Rpsa, S100a1, Samm50, Sat2, Scnm1, Scoc, Sdhb, Sdhd, Selenop, Sert1,
Sesn1, Slc16a1, Slc19a1, Slc22a1, Slc22a2, Slc25a3, Slc25a30, Slc25a4, Slco1a1, Snw1, Snx5, Sparc, Spp2, Stmn1, Stmp1, Sult1c2a, Sumo3, Tacr1, Taldo1, Tbca, Tcea3, Tff3, Tgm2, Thap4, Thnsl2,
Tmem126a, Tmem147, Tmem14c, Tmem183a, Tollip, Tpcn1, Trim35, Tsc22d1, Tuba1b, Txn1, Uap1l1, Umod, Uqcrh, Vdac3, Vkorc1, Washc3, Wsb2, Ybx1, Yrdc

Gene set: Diethylstilbestrol-280 mg/kg in Corn Oil-Rat-Kidney-3d
